Organism: Homo sapiens
Source: Harmonizome dataset LINCS L1000 CMAP CRISPR Knockout Consensus Signatures
Set type: gene perturbation
Association: gene-gene associations by differential expression of gene A following perturbation of gene B
Measurement: gene expression by L1000 assay

Increased expression (250):
CA2, TNNT1, CXCL12, XPO7, ESR1, RTN2, PDLIM3, MT1H, IDH2, GUCY2C, CD200, ARID4A, IMPA2, HPRT1, EEF1A2, PI3, DES, MT1HL1, GAS1, LAMP5, WT1, SKIC8, COG2, MT1F, CLTB,
MT1G, UGT2B17, FRZB, PRDX2, ANXA6, RCAN1, SLC38A1, ACTC1, EGLN3, PLN, MT1E, RARRES1, MYB, CXCL14, S100A7, MT1X, ZFP36L2, TNNI1, MB, TSPAN7, HEPH, THY1, PLK1, GATA6, CDC42,
MYL1, POLE2, CLIC3, KRT1, ACAT1, BHLHE41, CLEC11A, MATN2, FABP1, DENND1B, HADHA, SULF1, RNPS1, PODXL, CPE, PWP1, VLDLR, NDRG1, CBR4, ZFPM2, MYL11, STON1, NAT1, RAD23B, NLGN4X,
ADAMTS5, FLNC, PJA2, ACTA1, MUC2, PEX2, CALML3, NCAM1, PKIA, IGF1, SLC2A5, RAB4A, OAT, CKM, TAGLN, PLCL1, TMEM45A, RXRA, POSTN, EPHX2, LSM5, NSG1, CIAO3, HSD11B2, SERPINB4,
SCNN1A, KCNN2, NUDT4, SLN, SRP72, DSG1, NUSAP1, PPP3CB, VPS28, FBXO21, HS2ST1, SCGB1D2, JPT1, SCUBE2, TFF1, ZNF185, TIMP3, FERMT1, OSR2, PTGDS, PGAM1, NUP85, CSRP3, PKP2, KLK8,
DIRAS3, RAB25, HOOK2, MEF2C, TGFBR3, TOR1A, ALDH7A1, SERPINF1, PUF60, SOSTDC1, COMP, MT2A, KLHL41, DLK1, NELL2, UNG, CX3CR1, CDC42EP4, RAD23A, ENO3, SST, AMH, CELF2, IGFBP5, SUB1,
NREP, PTPRK, CDC20, RAI2, SLC24A3, CHKB, RHCG, DCXR, PRKAG2, SERPINB5, EFHD1, NR2F2, FCGBP, PDLIM5, E2F2, GRAMD2B, CMAHP, SIAH2, CALB1, ASH2L, THOC7, GYG1, TNNI2, PRKDC, RTF1,
SCG5, LY6D, ARMCX1, CEP15, GRAMD1C, SCN3A, PDGFA, GSTM3, AKR1B1, LORICRIN, EAF2, IFITM1, SET, HAPLN1, DCUN1D4, UBE2N, PPP1R3C, UQCRC2, CHST15, COQ8A, LEFTY1, C7, TMPO, PPIP5K2, GATM,
VPS26C, PCSK1N, UBA5, U2AF1, SEPHS1, DUOX2, MYOT, LRRC41, H1-10, IMPDH2, LY75, COL14A1, TCEA1, TOMM34, CLNS1A, PER3, MAB21L2, SMYD3, ACADM, KLF11, DACH1, ACYP2, RARRES2, MAPKAPK2, KLK7,
CRYAB, TPM3, HOXA5, MDFIC, TLE1, TNNC2, CADPS2, SLC25A32, APPL1, PALLD, GPAA1, NELL1, PKNOX1, PHYH, CLCA4, RECK, SUCLG2, PPP1CC, SDC2, CHFR, SPINK4, ANKS1B, SERPINI1, CREB3L2, SMCO4

Decreased expression (248):
AKR1C2, HSPA1A, CXCL8, SERPINA1, ACSL1, LTF, PON2, MET, ALDH1A1, EIF5A, AKR1C1, HMGCS1, CEACAM6, IFI44L, MAGEA3, MMD, CES1, CKS2, DDIT3, QPCT, PRAME, APOLD1, PXDC1, SLC7A11, FIS1,
FTH1, GNG11, ZMYM2, CYP1B1, CXCL13, IFRD1, SCGB1A1, GPNMB, GDF15, ADM, GNAS, HSPH1, CFB, CHI3L1, HLA-DMB, F5, GPRC5A, FOXF2, DKK1, ADIPOQ, HP, SUPV3L1, SAT1, ALDH3A1, AUTS2,
COMT, CCDC88A, LARP6, TEX10, ABCC3, RGS1, COCH, PERP, TGFA, PEG10, DHRS2, NQO1, ELOVL5, FGG, SLC34A2, ATP9A, LGALS3BP, ALOX5, AKR1C3, KRT18, STEAP1, CLDN1, CYP4B1, CYP24A1, CCDC86,
CCL20, GPX4, PDGFC, NIBAN1, MNDA, CLEC7A, G6PD, BEX1, TIPARP, SLC16A6, SMURF2, ATF3, CD52, DNAJC2, TFPI2, ABCC1, DCBLD2, HSPA6, SLC2A3, SCD, HMOX1, EIF5, SFTPD, VAMP1, SFTPB,
TGFBI, ADCY1, AGR2, MCUR1, MMP7, PTK2, PLCB4, NDUFB1, DYNC1LI2, VGLL4, UPK1B, NKX2-1, C3, PSMF1, KLHL24, F3, VWF, ABHD11, IGF2BP3, IFI44, RABGAP1L, MAGEA12, FPR1, ZBTB38, SRC,
UCHL1, TBL2, BUD23, ZNF160, PPP1R15A, TAGLN2, IL1R1, TM4SF1, MMP9, PPIF, TCIM, IKBKE, ITCH, IDO1, ATP6V1F, CST1, MLF2, S100A12, ITGAM, KRT23, PIP, YTHDF1, BDNF, EGR1, POLR2D,
PLIN1, DYNLL1, SGCE, CD83, LAMP3, SWAP70, FGA, COBL, RTN1, NAMPT, BPIFA1, CLDN10, MAGED1, OAS2, MTIF2, SFTPA2, ROBO1, ZNF91, PON3, MFAP3L, DCT, ZNF394, BUD31, GADD45A, EPCAM,
S100B, NARS1, IFI30, SLC12A7, ELOVL2, ANKRD28, EDN1, CYBB, ELF5, ATP8B1, CTSC, SSX1, TNFRSF10B, SALL1, EMP1, KRT7, CUX1, PLA1A, DHDDS, LY96, SIGLEC1, NTS, FOXE1, POGK, UFD1,
COXFA4, RIN3, IDH3B, WDTC1, TFIP11, FOLR1, USP6NL, MRPL40, IRAG2, TSC22D1, FOXC1, GTF2IRD1, IFIH1, DDRGK1, CHIC2, USP47, DUSP10, GLRX, RPS27L, BBOF1, ZNF721, FXR1, TRIB3, AMPD3, MAGEA10,
RGS3, CDKN1A, IFIT2, SHOX2, EGFL6, SPEN, CPD, ALDH2, C4BPA, PGD, PPARG, NOP2, TSPAN14, RHOB, SPINK1, MUC5B, PLS1, ARAP2, PGGHG, PIR, IRS2, SCARB2, TNFRSF12A

Set: GPI
glucose-6-phosphate isomerase. This gene encodes a member of the glucose phosphate isomerase protein family. The encoded protein has been identified as a moonlighting protein based on its ability to perform mechanistically distinct functions. In the cytoplasm, the gene product functions as a glycolytic enzyme (glucose-6-phosphate isomerase) that interconverts glucose-6-phophsate and fructose-6-phosphate. Extracellularly, the encoded protein (also referred to as neuroleukin) functions as a neurotrophic factor that promotes survival of skeletal motor neurons and sensory neurons, and as a lymphokine that induces immunoglobulin secretion. The encoded protein is also referred to as autocrine motility factor based on an additional function as a tumor-secreted cytokine and angiogenic factor. Defects in this gene are the cause of nonspherocytic hemolytic anemia and a severe enzyme deficiency can be associated with hydrops fetalis, immediate neonatal death and neurological impairment. Alternative splicing results in multiple transcript variants. [provided by RefSeq, Jan 2014] (NCBI Entrez Gene Database, 2821)
Link: https://ncbi.nlm.nih.gov/gene/2821
